Organism: Mus musculus
Source: Enrichr library Gene Perturbations from GEO
Set type: genes differentially expressed after knockdown, knockout, mutation or overexpression of the named gene
Resource: http://www.ncbi.nlm.nih.gov/geo/

Up-regulated or higher (296):
Fndc3b Cald1 Lcat Anxa5 Vkorc1 Plbd1 Rnf149 Lgr4 Crip2 Gm2a Ppib Sra1 Slc41a2 Igkv6-23 Cyp3a41b Ctsz Alad Gsto1 Cope E430024C06RIK BC089597 Tmem97 Cd36 Id1 Serpina1a
Esd Dgat2 Cldn2 Psmd14 Golga7 Mrpl23 1200015M12Rik Gstm2 Fabp2 Thrsp Psmd8 Ccdc38 Rps13 Igf1 Manf Hbb-b1 Ginm1 Uso1 Clptm1l B3galt1 Fgl1 Hycc1 Rpl19 Aprt Agxt
Igha Tm6sf2 Vtn Dnajb9 Nedd9 Pex39 Xbp1 Sdr16c5 Tcn2 Grn Igfbp2 Cd9 Gstm3 Cyp2a5 Gc Serpina10 Dhrs1 Rps7 Apoa4 Serpina12 Smim15 Cd81 Gjb2 F7 Tmem64
AI195470 Ascl1 Mmd Psmc3 F2 Ap3s1 Serpina11 Cyp2c68 St3gal4 Nt5e Slc22a2 Stard5 Cdc34 BC052688 Enpp2 Serinc3 Krt18 Ctsd Aldh1b1 Hacl1 Lhpp Asgr1 Cfh Cyb5r3 Cish
Apoe Dexi Foxa3 Sdc1 Fads2 H2ac18 Nipsnap3b Tecr Eci3 Fam98a Apon Gsta1 Lgals1 Rpl13a Phlda1 Gdap2 Vnn1 F12 Fabp5 Dnajc12 Sqle Hes6 Litaf 9030619P08Rik Cyp17a1
Cpn1 Edem1 Morf4l2 Prom1 0610005C13Rik Lifr Rpn2 Pdia6 Calr Ces1c Fars2 F11 Copz1 Rps5 Cyp2g1 Rdh9 Igfbp1 Myl6 Cyp3a44 Hsd11b1 Abhd17c Prdx1 Tgm1 Mien1 Ttpa
Degs1 Hsd17b6 Cmbl Paqr9 Stra6l Gpx3 Spp1 Trf Itih1 Acsl5 Gstt3 Swi5 Prdx4 Gm10709 Pxdc1 Tent5a Krt8 Kng1 Acadvl Fads1 BC094435 Atp6v0c Romo1 Itih4 Lypd8l
Serpina1b Upp2 Fmo3 Rpl14-ps1 Glyr1 Ccl9 Rplp1 Anapc5 Cdh1 Id2 Ghr H2-T23 Asgr2 Iscu GM19420 Gstm1 Rpl14 Glrx F5 Lgals9 Rpl4 Crybb3 Sgk2 F10 Pepd
Fetub Dap Mpc1 Josd2 Rpl10a C3 Vnn3 Socs2 Eif3f Prlr Slc67a1 Sult2a2 Klk1b4 Sat1 Itih2 Tars1 Apoc1 Apoa2 Cyp4a31 Sult3a1 Pah Slc22a23 Rnaset2b Smad6 Ces2c
Ly6e Proz Tff3 Mup7 Tcim Cyp3a16 Pnpla3 Hamp Slc25a30 Echdc1 Acp5 Ndufv3 Serpina6 Peg3 Hamp2 Cp Apom Hexa Eif2b4 Osgin1 Slc40a1 Igfbp4 Sec61g Cbs Neat1
Apoc2 Egr1 Amy1 Retreg1 Idh1 Arsg St3gal5 Rpl28 Sbk1 Phldb2 Ndufa13 Fdps B230114P17Rik H2bc4 Ei24 Plpp3 Ahsg Qdpr GM3601 Stab2 Acot3 Slc16a6 Aldh1a7 Elovl2 Gamt
Inhbc Ube2f Fam47e Cyp2c70 Ndufa2 Rogdi Tmem37 Slc6a9 Cfi Tfpi2 Mdh2 Gm12481 Tat Kyat3 Apcs Rrbp1 Creld2 Noct Mbl2 Uqcr11 Spp2

Down-regulated or lower (303):
5330406M23Rik, Aadac, Aadat, Aass, Abca8a, Abcc3, Abcd3, Abhd14b, Acaa1a, Acaa1b, Acaa2, Acadm, Acat3, Acbd5, Aco2, Acox1, Acox2, Adh4, Adipor2, Adtrp, Agpat2, Agt, Agxt2, Ahcy, AI132709,
Ak2, Akr1c12, Akr1c14, Aldh1a1, Aldh6a1, Aldh9a1, Amacr, Ang, Angptl3, Aox3, Aqp8, Aqp9, Arl6ip1, Arrdc3, Asl, Aspg, Ass1, Atp5f1a, Atp5f1b, Atp5f1c, Atp5pb, Atp5pf, AW112010, Bhmt, Bnip3,
C1ra, C1s1, C4bp, C6, C8a, C8b, C8g, C9, Ca3, Cd1d1, Cd5l, Cebpb, Cers2, Ces1d, Ces1f, Ces1g, Ces2a, Ces3b, Cfhr1, Chchd10, Chpt1, Cisd1, Cldn12, Comt, Cox4i1,
Crot, Cth, Ctse, Cyc1, Cyp2b13, Cyp2b9, Cyp2c23, Cyp2c29, Cyp2c37, Cyp2c38, Cyp2c50, Cyp2c54, Cyp2d10, Cyp2d13, Cyp2d9, Cyp2f2, Cyp2j5, Cyp39a1, Cyp3a11, Cyp3a25, Cyp4a10, Cyp4a12a, Cyp4a14, Cyp4v3, Cyp7b1,
Cyp8b1, Ddah1, Dmgdh, Dpyd, Dpys, Ech1, Eci1, Eci2, Ehhadh, Elovl3, Eno1b, Enpep, Epas1, Ephx2, Erdr1x, Errfi1, Fasn, Fcgrt, Fdx1, Fh1, Fmo5, Ftcd, Gabarapl1, Gapdh, Gbe1,
Gchfr, Gclm, Rgs16, Gfra1, Glo1, Gls2, Glud1, Glul, Cycs, Gm3150, Gm4354, Gpld1, Gpt2, Gpx1, Gsta3, Gstk1, Gstt1, H2-L, Hagh, Hal, Hao1, Hebp1, Higd1c, Hmgcs2, Hpgd,
Hsd17b11, Hsd17b13, Hsd17b4, Hsd3b3, Hsd3b5, Hsd3b6, Hsd3b7, Ifitm3, Il1rap, Inmt, Insig2, Khk, Kmo, Lap3, Lcn2, Ldhd, Leap2, Lipc, LOC100048884, LOC100504949, Lrg1, Maob, Gckr, MARC2, Mfsd2a,
Mgll, Mid1ip1, Mlxipl, Morf4l1, Morf4l1-ps1, Moxd1, Msrb1, Mug1, Mug3-ps, Mup10, Mup3, Mup5, Nat8f2, Ndrg2, Ndufb9, Nherf1, Nnmt, Nnt, Npr2, Nr1h4, Nrn1, Nudt4, Nudt7, Oaz1, Oaz1-ps,
Orm1, Orm2, Otc, Pbld1, Pbld2, Pck1, Pebp1, Pecr, Pex11a, Pgrmc1, Phyh, Pigr, Pipox, Pklr, Plcxd2, Pls3, Pm20d1, Pnpo, Pon1, Ppia, Ppm1k, Ppp1r3b, Prdx6, Prg4, Prodh,
Pxmp2, Pygl, Rarres1, Rarres2, Rbpms2, Rcl1, Reep6, Retsat, Rida, Rnase4, Rnf125, Zfp36, S100a1, Saa1, Saa2, Saa4, Sar1b, Sardh, Sds, Scd1, Sco2, Sdhb, Sec14l2, Selenbp1, Sema4g,
Serpina3m, Serpina3n, Serpinf1, Sfxn1, Slc10a1, Slc16a12, Slc16a2, Slc17a2, Slc17a3, Slc22a30, Slc25a47, Slc27a2, Slc27a5, Slc29a1, Slc2a2, Slc37a4, Slc38a4, Slc47a1, Slc6a13, Slc7a2, Slco1a4, Slco1b2, Sord, Srd5a1, Srebf1,
Suclg2, Sult1a1, Sult1d1, Sult2a8, Me1, Tdo2, Tlcd2, Tmbim6, Tmem150a, Tmt1a, Tsc22d3, Ttc39c, Ugdh, Ugp2, Ugt2a3, Ugt2b1, Ugt2b34, Ugt2b35, Ugt2b5, Ugt3a1, Ugt3a2, Upb1, Uqcrh, Urah, Vcp,
Vsig4, Wfdc21, Xist

Gene set: Tnfsf14 OE mouse GSE6903 sample 2230
Study: GSE6903
